Organism: Homo sapiens
Source: PROGENy, expression response to pathway perturbation

Most responsive genes, best first:
Up: PDK1, ANKRD37, FAM162A, BNIP3L, ENO2, ANKZF1, NDRG1, INSIG2, FUT11, KDM3A, PFKFB4, GBE1, EGLN1, PGK1, HILPDA, PLOD2, RLF, ALDOC, ERO1A, BHLHE40, ALDOA, BNIP3, GPI, PLOD1, SLC2A1, KDM4B, ZNF395, P4HA1, PPFIA4, EGLN3, VLDLR, VEGFA, EFNA3, PFKFB3, MXI1, WDR45B, WSB1, LDHA, AK4, NCKIPSD, PGM1, SLC25A36, YEATS2, ANGPTL4, TMEM45A, NGLY1, VKORC1, SEC61G, ENO1, C8orf58, CFAP96, MAPK7, PDK3, CA9, ZNF292, GAPDH, PFKP, NRN1, SPAG4, RIOK3, P4HA2, ARLN, ZNF160, WDR54, MPI, CLK3, PFKL, ADM, NOL3, DARS1, PKM, PGAM1, RAB20, SAP30, LOX, RBPJ, CRKL, NARF, FBXO42, RORA, GYS1, RNF24, ZNF654, PRSS53, FAM13A, PPP2R5B, PAM, ZBTB25, CCNG2, LOXL2, KDM4C, BCKDK, TBC1D9B, TPI1, STC2, SLC35E1, CNOT8, HK1, PLEKHA2, RIMKLA, RSBN1, BEND5, RAB11FIP5, MAP2K1, XPNPEP1, GOLGA8A, DDX41, FEM1C, BCKDHA, PPP1R13L, ITPR1, SH3D21, SYDE1, MIF, RRAGD, RNASET2, GPR146, JMJD6, DYNC2I1, CXCR4, PPP1R3B, ANG, GUK1, ALKBH5, RNASE4, LDHC, S100A10, ARFGEF3, ARID3A, PIGA, SFXN3, RASSF7, KDM5B, SLC2A3, DPCD, UBE2O, CEP250, NFIL3, PPP1R3C, SMAP1, LNPK, DPYSL4, KCTD11, BHLHE41, SERTAD2, CLK1, ZMYM2, SMYD2, EFEMP2, RNMT, TMSB10, PLXNA3, HK2, ITGA5, PPME1, FGF11, SLC6A8, CSRP2, PLIN2, FKBP15, LRP1, OBSL1, NDUFA4L2, NDNF, FAM210A, HDHD5, PNRC1, TENT4A, KISS1R, ARRDC3, INHA, EEF1AKMT3, LGALS1, IPMK, JAM2, SEMA4B, LRP2BP, CIART, COL6A2, IGFBP3, PIAS2, SERGEF, RYBP, TNIP1, UPK1A, SCAND2P, QSOX1, TMEM74B, BBX, OGA, FLNB, DIPK2A, TPD52, PRKAA2, SNAPC3, ING1, CRABP2, UNC119, MOB3A, FOSL2, PRELID2, NPEPPS, KDM7A, BTG1, CDK19, STC1, PLAGL1, KLF7, MFSD10, PHF21A, TET1, CABIN1, SNTA1, P4HB, LGALS8, MZF1, HDAC3, RNF113A, SAMTOR, NBAS, PNMA2, NUP58, RRAGA, MTFP1, B3GNT4, MKNK2, OXSR1, LONP1, EHD2, SLC6A6, ARHGAP45, KIAA2013, SEC24A
Down: POP4, ZMPSTE24, TMX2, FLAD1, QRSL1, DOLK, SNAPC5, AIFM1, PSME3, TACO1, RIOX1, CIAPIN1, POP1, MRPS7, TMEM126B, PSMC2, DDX28, SLC5A6, APTX, MRPL15, ADAT1, MRPL46, TOR3A, CDC123, RPL26L1, LARS2, THTPA, POP5, PSMC5, SLC25A20, POLR3B, COA7, GOT2, EXOG, TOR1A, NDUFS1, GPATCH4, LYRM2, MRPL4, TSN, MRPS16, ABHD11, NDUFAF1, NOC4L, FTSJ3, TRMT12, MAIP1, NOL9, DPAGT1, ANAPC13, DFFA, EIF2B1, RNASEH1, DCTN5, OGFOD1, DHX35, WDR73, IDH3A, WDR77, DDX19A, PRMT3, FH, MRPS28, AIMP2, MRPL58, COA3, TRAPPC13, SPRTN, CYREN, BCS1L, MRPL20, SNRPC, TRAPPC3, TMEM33, POLDIP2, SNX19, TIMM22, TTC1, RAE1, TMEM138, DIMT1, RPUSD2, ANAPC7, WDR5B, PSMD1, CUSTOS, APEH, COPS5, METTL13, RRS1, NIPA2, MRPL18, MAPKAP1, CSTF2T, PNPO, SLC25A12, POLR2G, IDE, FDX1, POLR3K, MRPL35, CCT3, FSAF1, GCDH, FASTKD3, ZNF174, C8orf33, TEX261, GYG1, AURKAIP1, TIMM8B, ZNF689, PPP2R1B, ATP5MC3, C9orf78, NDUFB2, UQCR10, ORC5, ITPA, SLC25A44, TOE1, PITPNA, EMC8, HMBS, RIOX2, GEMIN6, GPN1, TXNDC9, THAP7, CBX6, EIF2B3, ATR, TRNT1, SLC35B1, SPRYD4, MRPL40, MKKS, LSM1, LRRC8D, PSMA5, ATP5F1B, HGH1, POLR2K, MRPS11, HSPA4, DHX29, YTHDF2, PSMG1, UMPS, DUS1L, ARFGAP2, COMMD8, BLMH, FASTKD2, DTD2, MPV17L2, PSMD5, WDR46, POMGNT1, ATG3, HTATSF1, FOXRED2, MRPL13, CDK12, SCO1, HSPH1, MRPL12, METTL8, TYW1, ZNF142, GPS1, MFSD5, GFM1, UROD, NUDT9, NOL11, CSTF2, ERCC8, API5, USP14, ATP5MC1, PYCR3, EIF2B4, RBM45, UTP20, EXOSC4, PREB, DLD, SDAD1, TMEM70, PRKAB1, ALG6, DDX1, TRIM26, ASNSD1, PARK7, DDX56, LSG1, HSD17B10, SPECC1L, HIKESHI, NSMCE4A, DDX52, UBIAD1, ETF1, TRIM44, ATP5F1A, TRMT5, SIGMAR1, SEPHS2, SLC25A17, SRP19, EMG1, ERH, OXLD1, UTP3, COASY, CCT6A, SUOX, TIMM10, SCLY, PSMC1, DHX57, SETMAR, UBE2L3, LARP4, MTERF1, SAR1B, PDCD2, TMEM177, MRM2, TMEM9B, AKIP1, MRPL57, RMDN3, PSMB6, AREL1, TSEN2, GON7, TIMM8A, LARP1, CCDC137, USP39, VCP, RUVBL1, PSMD12, SLC35F6, MRPL9, ZCCHC10, ABCF2, HDDC2, JMJD4, MRPL24, MGAT2, CEP41, ANXA7, CCT5, POGLUT1, NDUFS3, NDUFAF4, XRCC5, CHAC2, CAMKMT, ENOX2, DHRS11, GUF1, SNX17

Pathway: Hypoxia